Gene list: BRD-K81099637
Species: Homo sapiens
Database: Harmonizome dataset LINCS L1000 CMAP Chemical Perturbation Consensus Signatures
Set type: small molecule perturbation
Association: gene-small molecule associations by differential expression of gene following small molecule perturbation
Measurement: gene expression by L1000 assay

Increased expression (165):
SERTAD3, TPD52L1, MTCH2, SLC15A2, RNF141, ARF5, CD40LG, HSPB7, TMEM156, HS3ST1, CR2, SIM2, IFT22, PSMG1, EHF, PSMB1, CKMT2, GSTM3, MRPL18, ILK, CLUL1, QRSL1, IDUA, HPS5, CFD,
RAB11FIP1, NQO1, SLC2A8, DLL3, ARPC5, OMG, SLPI, TMEM134, DYNLT1, ZIM2, NDUFV2, ICA1, SNF8, TUBA3D, PEA15, PRKG2, PSMD13, RWDD2B, ADAM28, CYP4F12, CCNO, CHCHD2, CCDC85B, SDHB, GFUS,
CCR6, GATA4, PDXK, ACYP2, DEF8, SH3BGR, KLHL12, TMBIM1, ARL4A, CYP2E1, PADI1, EXOSC7, HDAC2, CAPZA2, SDHC, PMS2P4, TWF2, GTF2H5, CA3, NADK, CCT6A, ELK1, COQ3, PAFAH1B3, IVNS1ABP,
SLN, PSMB6, BARX2, GSTO1, ADH7, FUT2, MIR124-1HG, ELP3, EFEMP1, APOBEC3C, GRB14, OR1F2P, DLX5, FBXO40, BICDL1, ATP6V1F, PCDHGA9, YIF1A, C4BPB, HDDC2, MAVS, TJP3, SS18L2, CYBRD1, KIF25,
SLC25A20, RETSAT, TCF4, PPA2, PLIN1, USP39, PORCN, MAPT, CSK, IL21, F3, GAPDHS, PPP1CA, TNP1, NUDT3, PSMC6, BLVRB, POLDIP2, ENTPD3, CTDSP2, LAPTM4B, POMZP3, C11orf58, DYRK1B, PSMA1,
PYGO1, TUBA4B, CFH, OXSM, OAZ3, ADH1B, GCHFR, GLOD4, PRSS21, SPA17, PSMA6, GTF3C5, PSMC4, CCK, EDDM3A, CSN1S1, CYB5B, EREG, SLC35C1, EDN2, POM121L9P, TMEM14B, PSMD8, RNF146, HGD,
P2RY10, MGAT1, GPRIN2, ZNF778, HADHA, MYRF, CCT6B, ZFYVE21, RAB5IF, CRB1, HSBP1, NFIX, ARPC1B, DUSP9, TRAPPC2L

Decreased expression (250):
ADGRL2 UGT2A3 PANX1 TLK2 CIT SLC17A1 ZMIZ1 KIF20A PDGFD PTPRD URB2 C2CD5 EPB41L3 PPP2R5E YARS2 FZD4 RAPGEF5 GIPC2 PLEKHA5 TEK PRDM4 SLC12A2 KIF20B FSTL1 TULP3
TLE1 PRDM14 NOP2 MINDY1 GLYAT MX2 RGS5 CELF2 SLC75A1 TOX CHRNA1 GALNT6 MICU1 CDH4 IL1RAPL1 BHMT INTS13 SATB1 FAM110B AMACR ACE2 KDR ABLIM1 ERCC6L MYCT1
ICE1 PSIP1 BMP2 RBPMS KCNK12 TCF7 OLFML2A MLF2 SPRED2 VGLL4 SLTM CAPRIN2 TOR1A EML1 PLK2 DALRD3 FLT1 SCN11A BPTF SLC22A2 VAMP1 LCK TAC1 LAS1L NYX
MACF1 SLC22A13 SPRY4 COL21A1 SLC25A13 SLC16A2 ATP11A ABCB1 EIF2D PPEF1 ACSS3 KCTD3 MPZ NRIP1 LETMD1 ZFC3H1 LDB2 SLC17A3 PRUNE2 NR2C1 WBP11 RBM19 SLC13A1 SCARF1 EFHD2
IFIT3 ACP6 SOWAHC SLCO4C1 TMEM115 DDX5 CCDC198 HNRNPA1 L1TD1 SULT1E1 TNFAIP6 COPS7A SORL1 KBTBD11 DPP4 ADAM10 MYRIP MX1 KHDRBS3 ZIC3 MYH8 PRDM1 HJURP AAR2 KIAA1614
ECHDC2 SAP30L NLGN1 TBX3 HMG20B EDNRB ALDH7A1 CORO1A PIGG ZW10 SPRY2 CD320 TLN2 DNMT3B DET1 ABHD6 PSPC1 KCNMB4 TCTA ADH6 BTG2-DT NAT8B ABCA2 OAS1 OTC
SATB2 IFI44L LIPC AVL9 VCAM1 P4HTM NSUN5P1 ADAM23 MED13 CUTA SPOCK1 PUM3 RIC8B PTK2 CDK19 MAN2A1 DNM1L LOXL2 NACA4P TRPM3 PARM1 SETD3 SALL1 PCDHGC3 JCHAIN
CCSER2 AASS MTRR RPS28 PLCE1 SAMD4A PTPRE ZBTB38 PKIG PARP8 GSAP RUNX1 SLC22A11 G6PC2 NPTX2 KCNJ2 CSRNP2 RYBP SCO2 TMEM140 RHBDF1 TEX41 PARP2 SLC6A12 KRT1
CNTLN KLF13 FAM193A SKP2 KCNJ15 FAM174B SLC15A3 LPCAT1 LOC730101 TEX15 ERC1 WWC3 CSNK1E PTGDR2 POLR3G DNAJC9 NR5A1 RNF128 VCL RAI14 MMRN1 XKR8 USP12P1 TMEM39B LARS1
CHST10 RNPS1 NME3 PRL MVB12B DIPK1A CTSL KRT38 TUBB4B CNOT2 ITGA4 WRNIP1 LONP1 CDH6 SRGAP3 LUC7L3 RIC3 STS SEMA3F MED17 NKG7 CLPX PDLIM4 TBC1D8B WHRN
